thiamazole-3432
Homo sapiens, Harmonizome dataset CMAP Signatures of Differentially Expressed Genes for Small Molecules

Set type: small molecule perturbation
Association: gene-small molecule associations by differential expression of gene following small molecule perturbation
Measurement: gene expression by microarray

Increased expression (96):
ABHD18, AGMAT, APBA2, APOM, ARHGAP1, ARVCF, ATP6V0A1, BLVRA, BST2, C1orf159, CA4, CBL, CDH8, COL7A1, CST4, CTBP2, CXADR, CYP3A4, DIAPH1, DICER1, DIS3, DNAAF11, DPY19L2P2, DZIP3, ENPEP,
FAM120C, FGFR1, FKBP5, FKBP8, GAMT, GCNT2, GFI1, GK, GLYR1, GNG7, GPATCH3, HFE, HIPK3, HLA-DMA, INCENP, ING2, IQCE, KAT8, KCNJ3, KHK, KLF3, KLHL25, LARP6, LGALS4, MAN1A1,
MYL4, NF1, NFKBIB, NHERF2, NKX3-2, NPC1, NPHP1, OR2F1, PARVA, PDE3B, PDE8B, PDLIM5, PICK1, PLCB1, PLCH1, PLXNB1, PMS2P3, PODNL1, PSMB2, PSMD11, PTBP1, PTGES, PTHLH, PVR, RAB3D,
RABGAP1, RASAL2, RCHY1, RGS3, SCD5, SLC30A3, SLC6A6, SNAPC3, STARD3, SUZ12P1, TESC, TLE2, TMEM63A, TMPRSS4, TREX1, TRIM62, WDTC1, ZBTB48, ZMYND8, ZNF440, ZNF45

Decreased expression (96):
- ORAI3 (ORAI calcium release-activated calcium modulator 3)
- CDR2L (cerebellar degeneration related protein 2 like)
- TUT7 (terminal uridylyl transferase 7)
- FGF23 (fibroblast growth factor 23)
- INPPL1 (inositol polyphosphate phosphatase like 1)
- CLEC16A (C-type lectin domain containing 16A)
- LOC257152
- FBXW7 (F-box and WD repeat domain containing 7)
- PMCH (pro-melanin concentrating hormone)
- CISH (cytokine inducible SH2 containing protein)
- ABLIM3 (actin binding LIM protein family member 3)
- JMJD4 (jumonji domain containing 4)
- COLGALT1 (collagen beta(1-O)galactosyltransferase 1)
- RABL6 (RAB, member RAS oncogene family like 6)
- FKBP10 (FKBP prolyl isomerase 10)
- TNKS2 (tankyrase 2)
- SPATA2L (spermatogenesis associated 2 like)
- ZNF571 (zinc finger protein 571)
- SNHG3 (small nucleolar RNA host gene 3)
- PMEPA1 (prostate transmembrane protein, androgen induced 1)
- ZBTB39 (zinc finger and BTB domain containing 39)
- PPT2 (palmitoyl-protein thioesterase 2)
- PRSS22 (serine protease 22)
- HSD17B1 (hydroxysteroid 17-beta dehydrogenase 1)
- RAD9A (RAD9 checkpoint clamp component A)
- CAPRIN2 (caprin family member 2)
- H4C3 (H4 clustered histone 3)
- PLA2G15 (phospholipase A2 group XV)
- NDRG4 (NDRG family member 4)
- ROM1 (retinal outer segment membrane protein 1)
- TRIP4 (thyroid hormone receptor interactor 4)
- VPS33A (VPS33A core subunit of CORVET and HOPS complexes)
- LZTR1 (leucine zipper like post translational regulator 1)
- GUCY1B2 (guanylate cyclase 1 soluble subunit beta 2 (pseudogene))
- PSME3IP1 (proteasome activator subunit 3 interacting protein 1)
- CRTAP (cartilage associated protein)
- SSBP3 (single stranded DNA binding protein 3)
- MAP3K2 (mitogen-activated protein kinase kinase kinase 2)
- PRPH (peripherin)
- HERC6 (HECT and RLD domain containing E3 ubiquitin protein ligase family member 6)
- EIF4EBP1 (eukaryotic translation initiation factor 4E binding protein 1)
- MMP9 (matrix metallopeptidase 9)
- KCTD7 (potassium channel tetramerization domain containing 7)
- PCDHB3 (protocadherin beta 3)
- DUSP8 (dual specificity phosphatase 8)
- TIMP2 (TIMP metallopeptidase inhibitor 2)
- NPM3 (nucleophosmin/nucleoplasmin 3)
- ZBTB25 (zinc finger and BTB domain containing 25)
- H2BC10 (H2B clustered histone 10)
- H1-3 (H1.3 linker histone, cluster member)
- CEP72 (centrosomal protein 72)
- F3 (coagulation factor III, tissue factor)
- NALF2 (NALCN channel auxiliary factor 2)
- FBXO31 (F-box protein 31)
- ARHGEF10L (Rho guanine nucleotide exchange factor 10 like)
- DFFB (DNA fragmentation factor subunit beta)
- SLC17A5 (solute carrier family 17 member 5)
- CHAC1 (ChaC glutathione specific gamma-glutamylcyclotransferase 1)
- KIZ (kizuna centrosomal protein)
- GLS2 (glutaminase 2)
- KLHL26 (kelch like family member 26)
- EPB41L5 (erythrocyte membrane protein band 4.1 like 5)
- PLD2 (phospholipase D2)
- LRFN3 (leucine rich repeat and fibronectin type III domain containing 3)
- SLC68A1 (solute carrier family 68 member 1)
- BATF (basic leucine zipper ATF-like transcription factor)
- KCNMB3 (potassium calcium-activated channel subfamily M regulatory beta subunit 3)
- DYNC2I1 (dynein 2 intermediate chain 1)
- KRT13 (keratin 13)
- KREMEN2 (kringle containing transmembrane protein 2)
- RNF121 (ring finger protein 121)
- ATP13A2 (ATPase cation transporting 13A2)
- ZCWPW1 (zinc finger CW-type and PWWP domain containing 1)
- CRLF1 (cytokine receptor like factor 1)
- SCML1 (Scm polycomb group protein like 1)
- TRPV1 (transient receptor potential cation channel subfamily V member 1)
- NT5DC3 (5'-nucleotidase domain containing 3)
- TIMM17B (translocase of inner mitochondrial membrane 17B)
- ZNF862 (zinc finger protein 862)
- MAP3K11 (mitogen-activated protein kinase kinase kinase 11)
- CUEDC1 (CUE domain containing 1)
- ZFP69B (ZFP69 zinc finger protein B)
- ZNF189 (zinc finger protein 189)
- DTX2P1-UPK3BP1-PMS2P11 (DTX2P1-UPK3BP1-PMS2P11 readthrough, transcribed pseudogene)
- YIPF3 (Yip1 domain family member 3)
- SNAPC2 (small nuclear RNA activating complex polypeptide 2)
- CIDEC (cell death inducing DFFA like effector c)
- FZD2 (frizzled class receptor 2)
- FUT1 (fucosyltransferase 1 (H blood group))
- CCNE1 (cyclin E1)
- PDK1 (pyruvate dehydrogenase kinase 1)
- FAM30A (family with sequence similarity 30 member A)
- RPRD2 (regulation of nuclear pre-mRNA domain containing 2)
- EPS8L2 (EPS8 signaling adaptor L2)
- XYLT2 (xylosyltransferase 2)
- PPP4R3B (protein phosphatase 4 regulatory subunit 3B)
